Organism: Homo sapiens
Source: Harmonizome dataset CM4AI KOLF21J CRISPRi Gene Perturbation Atlas
Set type: gene perturbation
Association: gene-gene perturbation associations by differential expression of gene A following perturbation of gene B
Measurement: gene expression by RNA-seq

Increased expression (432):
ADAMTSL1, KBTBD8, NFASC, KCNMB3, MEX3D, EMP1, ZKSCAN5, DNAI4, TRIM39, RTKN, MYLK, RHOJ, CCDC172, PITPNM2, SLC25A27, ABHD5, TUBGCP6, TIPARP, OSCAR, ST3GAL5, PDZRN4, GSAP, ZNF641, PABIR1, KLK10,
MINDY1, IZUMO2, IL20RA, ZNF350, OMG, SLC39A13, MAN1A1, TBC1D16, TBC1D10A, OPLAH, IQUB, SH2D2A, NCR3LG1, HMGCLL1, PLEKHA2, ENGASE, BICDL2, ZNF513, HNMT, INPP5E, SAMSN1, ZNF530, LAMB1, H2AC7, TSPYL5,
SFXN2, KCNH1, H3C6, KLRD1, HLA-F, NANOS1, B4GALT7, MAOA, SZT2, ZNF667, CACNG5, NDST2, NID2, PLK4, SMIM1, EIF2A, B3GNT7, NUAK1, ZNF708, PCDH18, SNIP1, PDSS2, THBS1, DLAT, TBC1D17,
TNIP2, ZDHHC11, ZNF77, DPF1, TLE2, PTPRR, VIT, CCNG2, C1orf216, TSSC4, WSCD2, GAPDHS, PYDC1, PRB2, FOXD3, TRIM62, LIPG, ZNF432, ZNF597, MAP1LC3A, FGFRL1, TNFRSF17, SPSB1, FAM3B, LRRC55,
PCDHB5, CPNE8, ADTRP, DCAF4L1, NANOS3, ANKRD23, AKR1C3, CD1D, NOXO1, HGD, PDLIM3, OSBPL7, SHC2, CCL2, CPT1B, VDR, CCDC60, MRPL53, SYNPO2L, ADAM32, HEATR9, FGD3, C7orf25, MYBPHL, ZC3H11A,
BTN3A1, PLEKHG7, COL4A4, GJA5, ZNF501, QRICH2, ZNF491, FIGNL1, ADCK2, ZNF205, PI15, ROBO3, ROBO4, TMEM26, COLEC11, KBTBD12, MEDAG, TBC1D30, FAM13C, ZNF79, ACAP3, NECTIN4, H2AC21, DERPC, H3C1,
MTARC2, LOC122539214, ETFDH, ST6GALNAC4, C9orf43, FMO5, MGAM, MYH7, VGLL3, C1orf74, OPRM1, CNEP1R1, BANP, SMIM38, PLAAT1, H4C6, H3C4, TMEM238L, H3-7, DYNLT2, H3C13, LOC124906010, CIMAP3, HEMK2, TMEM269,
CCNP, H2AC14, CFAP418, CFAP77, WASHC1, PTGR3, PLAAT5, ECRG4, JHY, FNDC11, DORIP1, SLC2A9, FCGR2A, LZTS1, SEMA3E, SEMA3D, SPARCL1, FOXI3, CDSN, ZFP3, SLC10A1, GLIPR1L1, PDE1C, SMIM10L2A, SP140,
CBLN1, CIDEB, MEX3B, TACSTD2, C1orf167, DPP10, ZNF776, ZNF773, PGLYRP1, RGS22, HSPA12B, ABO, ARAF, OR51M1, XKR7, RAB32, DOK1, CATSPERB, TRIM34, TBC1D9, UBE2QL1, SOCS7, STARD8, HID1, DDTL,
PNPLA5, ASIC1, BEST1, SYT10, GPSM1, LMNTD2, BMP8A, C2CD4C, LHFPL3, TNR, ZFAND2B, SLC14A1, MYO3B, RHEBL1, IGFBP5, ABCG2, TSNAXIP1, ZDHHC11B, SLCO2A1, DRD4, NDNF, TRIM54, BAIAP2L2, SLC6A13, NIPAL2,
SLC7A9, ZNF543, NUTM1, GNA15, SULF2, FNDC9, ABHD1, ENDOD1, RGN, RHBG, FBLL1, POTEF, STARD5, HHIPL1, JUN, ECM1, DNAJC28, CCDC152, GAL3ST4, PDCL2, HS3ST2, HHIP, CMTM2, SULT2B1, ZKSCAN2,
ANKRD13B, ZNF534, LIMCH1, DDIT3, PCDHAC2, PLA2G2A, SPATA12, RAPGEF3, WDR13, CYTH2, CDH22, LHX8, OR5B2, ADCY6, LAMB2, TAP1, ADRA2B, SYT4, TTC29, CCDC71, IGSF9B, ACSS1, FAM151A, CCNA1, FUT2,
IP6K3, TSPYL4, ALKBH8, UPK2, MYADM, UPF1, VWA3B, RASGRP1, RASGRP4, CCDC181, P2RY12, EMILIN3, NFKB2, SCUBE1, LSMEM1, ABCB5, FANK1, ANKMY1, LRRC17, TTC16, PCDHA12, LRRK1, TMEM139, KCNJ14, ENC1,
DDX20, CRYGS, NPIPA5, TFR2, CCDC38, PCGF1, CA12, TMEM217, PER2, TUFT1, BRF2, CORO6, ANKRD44, GAD1, CFAP54, GMPPB, MRO, HMX3, ATP2A3, LGALS9, MYO16, NLRP10, C2orf80, NAGS, SFXN3,
EML5, RSPO2, CHGB, SIGLEC5, LIN37, FAM156A, DPYD, PRTG, FCRL5, PLEKHB1, USP50, PCDH9, ZNF792, TRPV4, SLCO4C1, CRY2, SUSD4, TNFAIP6, CA6, TCL1B, RPP14, INPP5B, POU5F2, SLC19A3, GPR171,
TNS2, ZNF408, ARL4D, VWC2L, PPP1R37, METTL24, CD302, TESK1, NAT16, BCAS1, POLM, ZBED3, OR2H2, ZNF827, ZNF829, MADCAM1, BTBD18, MAFK, LRTM1, ZNF486, MAST1, ZNF488, DGKG, FXYD2, ALDH1A3,
MAFA, TWIST2, MRPL14, HSD17B4, STUB1, PTPRT, EIPR1, CD99, ACOX1, PDS5B, ADAMTS2, SPRY4, ZNF566, RUNX2, ISCU, LHFPL6, SYMPK, NLGN1, UNC5D, L3MBTL4, CHSY1, ERAL1, CHAF1B, XNDC1N, ADNP,
PPIL2, TMEM14A, ADAMTS12, TCAIM, PITPNA, PCNX2, IPO11

Decreased expression (222):
SPATC1L, PARP14, CRYGD, COQ8A, LIN54, POMGNT1, PPP1R1A, CLCN6, SYT12, SYNGR2, UCK1, SLC25A19, ZNF254, ZSWIM9, SHLD1, CSTF2T, SETD9, RPL5, ACER2, SMIM15, CACFD1, MN1, APOL2, AGMAT, ZRANB3,
CARD10, TMEM186, CRTC3, CHRM5, ACTR1B, PAQR8, MGAT5B, OMA1, SCPEP1, RASL12, TJAP1, GUCD1, HECTD3, CCDC71L, TMC6, TRIM45, CNFN, HERPUD1, TOR1A, MMP25, TNFSF11, ANKEF1, PLIN2, ELMO2, KCNB1,
SPESP1, NME3, LAG3, POLK, PSTPIP2, KIF25, LRFN4, CLIC6, UBXN8, IFRD1, ZNF420, RIPOR1, C2orf92, SDE2, H2AC11, SNAPC4, SRXN1, RECQL5, CP, KBTBD3, KCNK5, ENDOV, SH3BGR, CYB561A3, HERC6,
MAPK7, GPX3, ZNF579, CHST1, NEXN, APOM, C21orf91, SEC61A1, ETFB, KAT6A, CDC42, CERS5, UROS, PDE3B, TOB1, SMIM3, EML1, ZNF526, ARMH4, KIF5A, CPNE1, DGCR6L, UBXN2B, SGF29, PEX19,
MATK, ASF1A, LZTS3, ZNF19, P3H4, DTX1, TOMM34, RPL14, VBP1, PRR16, SLC12A6, GSS, GFOD2, SPC24, TRMT13, CCDC59, DPP9, DACH1, C1orf115, HOMER1, AIP, TRIM26, SCN11A, ANKRD33B, CLMB,
PGM1, LSM4, RNASEH2A, GIT1, TBL3, GLMP, GABRG2, PIAS2, ZNF736, LGALS3BP, LAT2, GABRP, ANKRD30BL, RNLS, UBQLN2, DCAF4, TDP2, PIEZO1, RPP30, ITGA1, RASSF9, FHOD1, PRDM14, RUMY4, LRRC69,
UVRAG, ZBTB38, TAGLN, WDR53, AGAP4, GAS2L3, SETD2, TRIB1, RAVER1, MAP1S, GSK3A, TERF1, TDRD3, RPS5, SAMD1, UBE4A, GJA1, SOBP, TMEM67, NSG1, TTLL12, ZNF185, EIF3H, RPL8, RPN1,
LCLAT1, RPL9, BSCL2, SALL1, EYA3, SLC1A6, KCNJ6, RNF157, COL27A1, PMEPA1, WDR41, MAP4K4, CCDC3, HDDC3, MEIS3, SPTSSA, CLPP, RCN1, LAMP1, CHAF1A, YIPF2, RTRAF, URM1, TAF1C, SYK,
CCDC167, DCDC2C, XIAP, TRA2B, AP1G1, RRP7A, PGPEP1, TEX15, FCHO1, ZNF711, ANKRD16, SLC25A26, KDELR1, NDUFS5, ZNF275, VPS54, PEMT, NADK2, ACTN4, OARD1, STRADB, RPS27

Gene set: RPL30
ribosomal protein L30. Ribosomes, the organelles that catalyze protein synthesis, consist of a small 40S subunit and a large 60S subunit. Together these subunits are composed of 4 RNA species and approximately 80 structurally distinct proteins. This gene encodes a ribosomal protein that is a component of the 60S subunit. The protein belongs to the L30E family of ribosomal proteins. It is located in the cytoplasm. This gene is co-transcribed with the U72 small nucleolar RNA gene, which is located in its fourth intron. As is typical for genes encoding ribosomal proteins, there are multiple processed pseudogenes of this gene dispersed through the genome. [provided by RefSeq, Jul 2008] (NCBI Entrez Gene Database, 6156)
